IL17RE
Homo sapiens, CM4AI KOLF21J CRISPRi Gene Perturbation Atlas, Harmonizome

Up-regulated genes (239):
ABCC2, ABCG8, ACADL, ACOT1, ACRBP, ACSL5, ADAM33, ADRA2A, ADRB2, AFAP1L1, AGR2, AKNAD1, ALX1, ANGPTL5, ANKLE1, ANKS4B, ANXA2R, APBB1IP, APOL1, AQP4, AREG, ARL6IP1, ATOH7, ATXN2L, BEND2,
C11orf16, C11orf91, C1QTNF3, C22orf31, C2orf78, C5AR2, CABP5, CABP7, CALB2, CAP2, CAPN14, CATIP, CBLIF, CCDC152, CCR3, CCR6, CD28, CD79A, CELA3B, CELF6, CEP57, CFAP57, CH25H, CHGA, CHRNE,
CIMIP2A, CKM, CLC, CLEC4D, CLEC9A, COL6A6, CPZ, CRIP1, CROT, CSAG3, CSNK2A3, CST7, CTXN2, CXCL14, CYP4F12, CYSLTR1, DEGS1, DMP1, DRD1, DUSP18, DYNLL1, ECE2, EIF5, ENO4, EOLA1,
EP400, ERFL, FAM20A, FAM81B, FAM86B2, FCRLB, FDPS, FGF12, FGF6, FGF7, FLI1, FLRT3, FMO2, FOLR1, FRG2C, GALNT3, GATA3, GBA3, GIP, GOLGA8H, GOLGA8N, GPR12, GPR26, GPR61, GPR85,
GRIK2, GSTT2B, H2BK1, HAGH, HAMP, HIPK4, HLA-G, HMGB1, HMGXB4, HRC, HS3ST6, HSH2D, HSPB9, IFITM2, IL12RB1, IL17RD, IL1B, IL21R, IP6K3, IRX1, IRX6, ISM2, ITGB3, IZUMO4, KCNN4,
KCNS2, KLHL33, KRT77, LAIR1, LBHD1, LCP2, LETM2, LGALS12, LGALS4, LHFPL2, LHX1, LOC112694756, LOC114841035, LRRC51, LRRTM1, LTF, LY6G6D, LY96, MAB21L3, MAG, MAN1A2, METTL2A, MMP10, MMP28, MORC3,
MSC, MYLK2, MYZAP, NDST4, NMUR1, NPBWR1, NT5DC2, NUDT11, OLFM3, OR2A7, OR4D9, OR6C75, OXA1L, P2RY13, PADI4, PARVG, PAWR, PAX3, PCDHGA11, PCDHGB4, PDSS1, PHLDA3, PHYHIPL, PLA2G12A, PLEKHB1,
PLPP6, PLVAP, PNLDC1, POLR3GL, PRAM1, PREPL, PRRT1, PRSS50, PRSS51, PTGER4, RETREG2, RFPL2, RHCE, RIN1, SAMD7, SCN10A, SERPINA10, SERPINE3, SGCA, SLC16A8, SLC25A31, SLC38A3, SLC43A1, SLC5A3, SLC6A5,
SMIM43, SMPD3, SOX2, SP140L, SPACA1, SPAG6, SPDYE11, SPEGNB, SPINT4, SULT1A2, SYTL5, TAC3, TEX38, TGM6, THAP5, THBD, THRSP, TLR8, TMEM119, TMEM179, TMEM229A, TMEM232, TMEM255A, TMEM275, TPT1,
TRIM7, TRPC5OS, TTBK1, TTYH1, VSTM2L, VTCN1, XYLT2, ZBTB2, ZBTB42, ZC2HC1B, ZNF132, ZNF383, ZNF593OS, ZNF880
